Organism: Homo sapiens
Source: Harmonizome dataset LINCS L1000 CMAP Signatures of Differentially Expressed Genes for Small Molecules
Set type: small molecule perturbation
Association: gene-small molecule associations by differential expression of gene following small molecule perturbation
Measurement: gene expression by L1000 assay

Increased expression (152):
NTRK2, PPP1R15A, IER2, H1-0, TBX3, EIF5, ZFP36L2, PEG3, IER5, GALNT3, SCG5, KLF4, ARHGEF2, CHI3L1, FOSB, DDIT4, PMAIP1, RELB, TRPS1, ATF4, SLC38A1, H1-2, PLIN2, ARMCX1, ZNF195,
RUBCNL, ATP8B1, HBEGF, IGL, SPRY1, 1060P11.3, GEM, DKK3, GADD45A, H2AC6, XIST, BCL6, VTCN1, MYC, CA2, CARS1, H3C10, AKAP13, INHBA, RGCC, VEGFA, SDC4, H2BC12, KRT23, LMO3,
TNFAIP3, KRT19, IFRD1, SOX9, NRIP1, PTPRO, TAF1D, DUSP1, SLC2A6, FHL2, H2BC12L, CHIC2, ARL4C, STC2, VCPKMT, TACSTD2, MAFF, HERPUD1, IL1RN, EGR3, JUNB, TUFT1, KRT15, PCK2, ETS2,
RFTN1, CEBPG, KLF6, ZFP36L1, SPRED2, WEE1, CXCL2, JUN, AZGP1, RGS16, DLK1, ZC3H12A, DUSP5, CXCL8, LIF, ZFP36, MAP7, CADM1, HES1, BTG1, SGK1, TRIB1, F2RL1, ZNF91, EGR2,
PTN, STK38L, EFNA1, SERPINB2, FRY, TRIB3, XBP1, CYP4B1, H2BC4, IER3, NR4A1, H2BC5, ISG20, SCGB2A2, MCL1, IRF1, SULF1, TIPARP, GADD45B, ASNS, KLF5, SFRP4, SNAI2, FOS, H2BC6,
KRT14, EGR1, ATF3, KLF10, DDIT3, AREG, CCN1, CCNL1, NR4A3, BTG2, BGN, CCL2, ADM, PHLDA1, ICAM1, PTGER4, NFIL3, IGHM, JCHAIN, ZNF160, NFKBIA, WSB1, PTGS2, PELI1, DHRS2,
PDGFA, SLC38A2

Decreased expression (128):
SORD, TUSC3, SET, AKR1C2, NQO2, SPARC, FADS1, PLAC8, CAPN2, GOLM1, RPA1, MCAM, AKAP7, SHLD2, SERPINE2, IGFBP7, JPT1, KANK2, IFITM2, HSPA8, BNIP3, PXMP2, SRC, ECHS1, PBK,
PCLAF, HLA-DPB1, BLVRA, UCHL1, ACAT1, B3GNT1, GLB1, ANP32E, CPS1, BIN1, DDX3Y, CDH2, AXL, S100A4, ABCC4, PRC1, LBR, EBP, COPS7A, SNX10, TPX2, EPB41L2, RPS11, TUBB, MAGED1,
PARP1, NME4, TPM1, RPL27A, TRIM14, PRDX4, AKR1C3, RPA3, CCNF, CCND1, HS3ST1, TGFBR2, TGFBI, ANPEP, CENPF, CCNG1, CST3, PSPH, TBC1D4, STMN1, KDM1A, CAV1, ARL6IP5, KIF14, ALDH1A1,
DLGAP5, SPTBN1, CRTAP, BIRC5, FXYD2, STOM, SERPINB6, KCTD12, PGM1, PON2, PLK1, CAV2, UBE2S, KDELR2, TOP2A, PTP4A2, NIT2, DEPDC1, ME1, HOXC6, CDK1, DAG1, TSPAN3, LAMC1, NUSAP1,
ECI2, IMPA2, EIF1AY, FAM111A, ITIH5, SKP2, PIR, ASPM, TM9SF2, LAPTM4B, COL4A2, CCNA2, COL4A1, SMS, YWHAB, MKI67, PRSS23, HPRT1, AKR1C1, FOLR1, GNG12, PRKCA, FSTL1, SERPINB9, ICMT,
DEFB1, TCN1, KIF20A

Set: BRD-A58564983_-666_A375_6.0_h_10.0_um
